Organism: Homo sapiens
Source: Harmonizome dataset CM4AI KOLF21J CRISPRi Gene Perturbation Atlas
Set type: gene perturbation
Association: gene-gene perturbation associations by differential expression of gene A following perturbation of gene B
Measurement: gene expression by RNA-seq

Increased expression (273):
JOSD2, CCDC68, GJB1, PAX5, BMP8B, LYVE1, EPHX4, TNC, PHKG2, LBP, C19orf38, FHL5, RFPL2, SLC25A45, C8orf48, SRMS, HTR6, CHADL, EQTN, EGFL6, MUC1, CD160, UGT1A8, PKP1, GRXCR2,
TBX15, RRAD, ADAMTSL3, GUCY2D, CORO6, AVP, CPLX1, SPHK1, IKZF3, ETV7, CHRNB2, MYL5, RPH3A, FAM9B, BLOC1S3, FGF8, MMP20, CRYGS, FAM194C, C1orf141, C9orf152, ARRDC4, ACTL7A, KCNIP2, OXCT2,
CBY3, SYCE3, NUDT18, NPIPA7, CRYGN, IL23A, DNAAF19, PLCZ1, TRIM34, ADRB1, IGSF22, PIRT, TMEM190, XKRX, TSPAN8, HNF1A, DLK1, GDF6, PNPLA1, POM121L2, VN1R1, FAM240C, DUSP13B, LOC124906010, ITPRID1,
SLC49A3, CCDC163, PWWP3B, SLC7A14, OTOA, EFNB1, FKBP6, GPR35, PABPC1L2A, ABHD15, COL6A6, KCNG2, DSG1, SPMIP11, MAGEB1, OAS3, NKX2-4, COX7A1, TBX20, P2RY2, COL19A1, CD4, SP140, TMEM236, SBSN,
MYOT, LECT2, C1QTNF1, ESR1, RUNX3, SCIMP, OVOL3, ZNF570, OR2A12, GGACT, TMEM233, CFAP70, IFI27, EDN1, HPX, PKLR, FOSB, RUFY4, HMGCS2, NAP1L5, ARG1, PCDH20, DBX2, CREG2, WDFY4,
NUTM2F, AMER2, FADS6, MST1, SP140L, POTEJ, DCAF12L2, CALHM2, EFCC1, MOS, GFY, LYPD1, CXCR6, RGS8, KLHL10, CTAGE4, BRDT, GAB3, HCLS1, EBF2, IL21R, KLHDC1, SLCO2A1, IL20RA, PCDHGB6,
ADGRD2, VWF, SGSH, SPDYE2B, POU5F2, ZNF365, ANGPTL4, EVI2B, PCDH17, CYP3A5, SPEF1, BHLHA15, KIF19, GOLGA8A, ICAM5, TEX12, OR52N2, PITX2, FBXL22, OTOGL, ST18, CBX4, MT1M, HSD17B3, CNR1,
C10orf105, TICAM2, FOXP3, PLD6, KBTBD3, C17orf100, ARGFX, AGBL4, DENND2D, ACAN, ARL9, TEX38, IL1A, MST1R, C14orf39, OGFOD2, KCTD16, RRM1, NSMF, DCAF13, CTDP1, CCNB2, ARPC1B, XPNPEP3, TMEM130,
LIN7A, CDHR1, TMEM134, PIP4P2, COPS4, THAP4, NBPF9, ACVR1B, WIPI1, ZNG1A, TPGS2, NECTIN3, INTS13, L3MBTL3, OBSL1, FIRRM, SYPL1, KCNK17, ARHGEF3, BAG1, TXNDC12, KANK3, TRPV4, TRAF4, ABLIM2,
MYH3, SPIB, ZNF599, VPS11, LRRC8E, ALOX12, EGFL8, SLC16A14, MTMR9, ARMCX6, FUT1, CLPSL2, SERPINF2, CST6, FAM241A, RIC1, CWF19L2, ARMCX1, TMCC3, RAB29, TET1, RFFL, CSDE1, FCHO1, INO80E,
SYN2, USP1, TNRC6C, MARCHF1, PALS2, CYP2U1, CFAP46, NUP155, MAF, PHF6, PSD, ARHGEF26, CYRIA, SERPING1, PBDC1, OAT, ZNF32, PPL, TIMMDC1, TEX30, EPB41L2, ARL4C, TTI1

Decreased expression (134):
SLCO3A1 KIF6 CORO2B DUSP2 RFX2 LMLN PCDHGA10 ZP3 ZNF584 STARD8 NAGA USP10 LIMS2 KCNH4 KCNAB1 PARP15 PGF LAG3 PRIMA1 MC1R LRRC38 TMEM179 GTF2IRD2 ARHGEF25 ENPP3
KCNB1 CCDC110 AIFM3 ASB16 CCDC85A ARSA CA2 PCDHB4 MRO STOML1 HLA-DRA TCEAL1 KCNJ12 GSDMA PDE2A SORCS3 MAT1A ARSL PCDHA13 CALHM6 CYP27A1 MUC4 GADD45B MXRA8 H4C6
FMO3 SPAG4 SMG9 JPH2 NTSR1 STAC3 ZNF470 OPLAH TFAP2C FAM89B ABCB7 LRIG3 ARAP2 USF2 NCAPH2 ZNF177 STXBP3 MEMO1 NLRX1 FRAS1 RAB34 RMDN2 PLCG2 DNAJC2 IRF2
HTR3A IGFLR1 SLC15A1 TMEM234 FILIP1 ST8SIA3 WASHC3 KIF27 CLDND2 BLOC1S6 PACSIN3 GALT DOLK PABIR3 ST6GAL2 SUSD5 MRPL14 TUSC1 FBXO36 LENG8 H2AZ2 GALNS GRTP1 IRAK4 DYDC2
IRAG1 NALF2 SLC8B1 NOTCH2NLA KRTDAP ACTRT3 C9orf153 TMEM51 FAM221A MOAP1 GABRG2 SSC4D CARF EIF5 ATG10 MYO9A TMEM219 ELOF1 RASSF1 STEAP3 KIF9 CALML4 RYBP EMC8 RPH3AL
NAV3 TMEM267 CWC25 BUB1 PILRA PMFBP1 HSD11B1L FOXO4 PTPRR

Gene list: TERF2
telomeric repeat binding factor 2. This gene encodes a telomere specific protein, TERF2, which is a component of the telomere nucleoprotein complex. This protein is present at telomeres in metaphase of the cell cycle, is a second negative regulator of telomere length and plays a key role in the protective activity of telomeres. While having similar telomere binding activity and domain organization, TERF2 differs from TERF1 in that its N terminus is basic rather than acidic. [provided by RefSeq, Jul 2008] (NCBI Entrez Gene Database, 7014)
